Organism: Homo sapiens
Source: Enrichr library LINCS L1000 Chem Pert
Set type: genes differentially expressed after treatment with a drug or compound
Resource: https://clue.io/

Up-regulated or higher (136):
PMAIP1, BHLHE40, TNFAIP3, PELI1, BTG2, MT1G, GEM, MAST2, FOSB, IER3, EGR3, PPP1R15A, FN1, ATF3, KLF6, NFIL3, DPT, MT1H, H2BC5, OXSR1, PLAUR, MT1E, CX3CL1, SLC2A3, TSC22D1,
LRRC15, ZC3H12A, BCL2A1, GADD45A, KLF10, COL1A1, KDM6B, SERPINA3, MAP3K8, PRR7, CD55, APOLD1, CCN2, DUSP5, MAFF, EPCAM, GHR, ARID4B, MX2, TCIM, RELB, JUN, CCL5, PLS3, BIRC3,
FOSL1, NR4A3, CXCL14, KLF2, XIST, MT2A, IER2, LMO3, CCN1, CRISPLD2, RND1, AREG, PIK3R1, MIR22HG, ACKR3, BCL3, MAP2K5, CXCL2, TUBB2A, NR4A1, CXCL13, NEDD4L, ADAMTS1, IGFBP3, ARG2,
TIMP3, IL6, RAB11FIP1, CD83, SDC4, PHLDA2, SLC5A6, AEBP1, EGR2, RGS16, RAMP1, ISG15, MT1X, ICAM1, TRIB1, GADD45B, IER5, SRSF7, MT1F, PER1, CHRDL1, CCNL1, MAOB, COL10A1, SLC19A2,
PER2, SULF1, ESR1, SIK1, SAT1, NPC1, NFKBIA, SFRP4, MLPH, CDH1, DUSP2, PRELP, THBS1, LDLR, NR4A2, MT1HL1, CSRP1, CDKN1C, EGR1, TIPARP, APOD, ZNF331, ZFP36, POSTN, FGFR1,
NEDD9, TSC22D3, SLC2A6, FOSL2, HES1, FBLN1, JUNB, HBEGF, BCL6, MYC, TIMP1

Down-regulated or lower (47):
- AKR1C3 (aldo-keto reductase family 1 member C3)
- AQP3 (aquaporin 3 (Gill blood group))
- C6orf62 (chromosome 6 open reading frame 62)
- CAV2 (caveolin 2)
- CCNA2 (cyclin A2)
- CD163 (CD163 molecule)
- CEACAM5 (CEA cell adhesion molecule 5)
- CEACAM6 (CEA cell adhesion molecule 6)
- DAB2 (DAB adaptor protein 2)
- DKK1 (dickkopf Wnt signaling pathway inhibitor 1)
- EIF1AY (eukaryotic translation initiation factor 1A Y-linked)
- FGFR3 (fibroblast growth factor receptor 3)
- FHL1 (four and a half LIM domains 1)
- GATM (glycine amidinotransferase)
- GJA1 (gap junction protein alpha 1)
- IFRD2 (interferon related developmental regulator 2)
- IMPA2 (inositol monophosphatase 2)
- IPO5 (importin 5)
- JADE2 (jade family PHD finger 2)
- KCTD12 (potassium channel tetramerization domain containing 12)
- KDM5D (lysine demethylase 5D)
- LCN2 (lipocalin 2)
- ME2 (malic enzyme 2)
- MUC5B (mucin 5B, oligomeric mucus/gel-forming)
- NUP62 (nucleoporin 62)
- NUSAP1 (nucleolar and spindle associated protein 1)
- PPBP (pro-platelet basic protein)
- QKI (QKI, KH domain containing RNA binding)
- RPS4Y1 (ribosomal protein S4 Y-linked 1)
- RRM2 (ribonucleotide reductase regulatory subunit M2)
- S100P (S100 calcium binding protein P)
- SCEL (sciellin)
- SEL1L3 (SEL1L family member 3)
- SERPINE2 (serpin family E member 2)
- SLC7A11 (solute carrier family 7 member 11)
- SPINK5 (serine peptidase inhibitor Kazal type 5)
- SPP1 (secreted phosphoprotein 1)
- TCN1 (transcobalamin 1)
- TOP2A (DNA topoisomerase II alpha)
- TSPAN8 (tetraspanin 8)
- TYMS (thymidylate synthetase)
- UAP1 (UDP-N-acetylglucosamine pyrophosphorylase 1)
- UBE3C (ubiquitin protein ligase E3C)
- UBR7 (ubiquitin protein ligase E3 component n-recognin 7)
- USP1 (ubiquitin specific peptidase 1)
- VCAN (versican)
- WNT5A (Wnt family member 5A)

Set: LJP005 MCF7 3H-LDN-193189-10
